Organism: Rattus norvegicus
Source: Enrichr library DrugMatrix
Set type: genes differentially expressed in rat or human cells and tissues after a compound
Resource: https://ntp.niehs.nih.gov/drugmatrix/

Up-regulated or higher (312):
Tbca, Strip1, Trir, Lamp1, Actl6a, Eif3g, Rhoc, Pop5, Rangrf, Cubn, Upb1, Cox14, Alas2, Eif2s1, Rnaset2, Psme1, Eif5, Mrpl9, Ssc4d, Polr2f, Cox7a2l, Hexa, Tmed7, Wtap, Mrps33,
Atp5po, Dnajc15, Eif4a1, Pex39, Tmem147, Yipf1, Ltap1, Gstt3, Rps10, Mdh2, Ptcd3, Tst, Chkb, Psma6, Rpl39, Grpel1, Selenbp1, Rpl12, Tmem50a, Rdm1, Odc1, Ppp1ca, Acy1, Rbp1, Psmb7,
PTHR1, S100a16, Lage3, Prdx2, Ddc, Nudt14, Pmpca, Ndufb8, Ggh, Uqcrc2, Txndc15, Grhpr, Cdc50a, Dpys, Fgf9, Sccpdh, Sar1b, Ppp1r1a, Atg101, Tarbp2, Pgcka1, Pfdn5, Bckdhb, Pccb, Ints14,
Rps15, Slc19a1, Mrps23, Plcg1, Fmo1, Khk, Ddit4l, Hbs1l, Nit2, Bola1, Cdc42, Kgd4, Vps29, Rack1, Tsku, Emc10, Mrpl14, Manba, Apcs, Gstp1, Cenatac, Sparcl1, C1h11orf58, Mcrip2, Pitpnb,
RGD1564906, Uxt, Tbce, Rpl10, Nubp1, Sesn1, Ncoa1, Cmbl, Acadl, Prodh2, Ubxn6, Cln6, Psmd6, Rhcg, Mrpl28, Rps19, Dusp11, Dhrs11, Thnsl2, Cdhr5, Tubb4b, Urod, Gng13, RGD1561181, Acta2,
Tyrobp, Acyp1, Rpl6, Cops4, Clybl, Inmt, Ephx2, Clk4, Rab11a, Chrac1, Anxa1, Psmd12, Rps17, Kifc1, Zdhhc16, C5h1orf210, Spp2, Mrpl16, Alad, Vps25, H1f0, Cx3cl1, Tmem38a, Haao, Psma5,
Dcn, Ctnnbl1, Atp6v1c1, Gadd45gip1, Bdh2, Mpst, Acadvl, Rab17, Slc17a5, Npc2, Rbis, Chchd4, Paxx, Ola1, Atp5mc3, Rpl32, Trap1, Apoe, Cox19, Rps11, Ahcy, Tmem256, Tmem223, Pfdn1, Slc22a12,
Dph3, Ntmt1, Selenow, C18h18orf32, Ostf1, Sytl2, Acsm2, Tyro3, Hspe1, Cope, Gsta2, Plrg1, Gem, Pbld1, Calm2, Psmb10, Clns1a, Atp6v1f, Rbm8a, Cog2, St3gal6, Rps6, Sdf2l1, Ttc1, Xylb,
Mgmt, Rarres2, Camk1, Rnpep, Gpx3, Gbe1, Tfam, Atp6v1h, Taf11, Acads, Purb, Polr2g, Psma4, Pet100, Fmc1, Babam2, Scoc, Espn, Msrb1, Dcxr, Arpin, Yrdc, Ctsf, Atp5f1d, Sub1,
Naxd, Slc25a33, Dnpep, Abcb6, Timm13, Trappc2, Mrpl17, Arhgap21, Mrpl15, Cbr4, Tmem14c, Hspa8, Fam76a, Mpnd, Cltrn, Gsta3, Ap2m1, Trappc6a, Macroh2a1, Ldha, Cyp2e1, Pbx2, Pdcd6ip, Dohh, Galnt11,
Ces1c, Flna, Jtb, Rpl10a, Selenof, Idh3g, Sat2, Psmb3, Ncbp1, Wfdc2, Mrps25, Rps20, Rnf7, Nat8f3, Sae1, Fahd2a, Mtarc2, Fam98a, Slc22a18, Mesd, Cops9, Laptm4b, Klc4, Usp3, Erlin1,
Pgam1, Dram2, Uap1l1, Tmlhe, Bola3, Glyatl2, Per1, Gabpb1, Sdhb, Htra1, Yipf5, RGD1565157, Atp5pb, Gnmt, Anapc2, Slc4a2, Uqcc2, Hddc2, Fdx2, Nap1l4, Samm50, Nfe2l2, Nedd8, Lias, Use1,
Depp1, Psmc2, Pttg1ip, Erp29, Gprc5c, Mgst1, Itpa, Exosc4, Lrp2, Cd63, Mterf4, Fbxw5

Down-regulated or lower (288):
Mgp, Prph, Slc7a9, Sostdc1, Bri3, Hspa5, Sdhd, Igfbp5, Bach1, Ndufb11, Ppp2r1b, Col4a5, Map4k3, Arl8b, Src, Hao2, Ube2b, Dapk1, Epcam, Gc, Agxt2, Hmga2, Rab5if, Egf, G6pc1,
Tgoln2, Sec11a, Dusp7, Uqcrh, Bkgd, Vps51, Clp1, Pck1, Cisd1, Zfp638, Commd8, Tm9sf1, Tmem150a, Rida, Rab6a, Slpi, Dync1i2, Smpd1, Id3, Tpm4, Anp32e, Sephs2, Ppp2cb, Zfx, Sdcbp,
Picalm, Pah, Calm3, Ndrg1, Sft2d2, Slc25a3, Gclc, Sc5d, Aspa, Dennd5a, Ethe1, Tff3, Hacl1, Rpl29, Cd74, Cryab, Adhfe1, Akt1, Popdc2, Tns1, Hsbp1, Glb1, Acaa2, Coa5, Wsb2,
Hibadh, Ndfip1, Cndp1, Abhd14b, Fth1, Tomm20, Hadhb, Rnf5, Bsg, Trappc1, Glul, Mrps5, Dstn, Dusp2, Ybx1, Hadh, Mrfap1, Hnmt, Sod2, Atp6ap2, Acox1, Naxe, Atp5mf, Txn1, Tnc,
Kank1, Pgap6, Gspt1, Gfm1, Mag, Snw1, Cth, Ldhb, Vmp1, Zc3h15-ps3, Cfl1, Cnn3, Ddx6, Ak3, Cpeb4, Pgk1, Clcn1, Id2, Vdac3, Park7, Zfp36l1, Eci3, Tgm2, Arf4, Tagln2,
Decr1, Kiaa1191, RT1-Da, Gclm, Rpsa, Osgin1, Tmem252, Tceal8, Prkar2a, Slco1a1, Snx5, Tsc22d1, Enpep, Chst10, Etfb, LOC690109, Slc25a10, Nlgn2, Suclg1, Atp1b3, Rps8, Lactb2, Ivns1abp, Aadat, Nrep,
Ndufb10, Ctdsp1, Apoo, Ninj1, Cxxc5, Dio1, Atp5f1c, Sod1, Cmpk1, Nudt4, Ewsr1, Stat3, Fxyd2, Tpt1, Ccdc47, Spp1, Rab11b, Pld2, Pgrmc1, Psph, Gdi2, Wbp2, Pklr, Tcp1, Stard7,
Map3k12, Rad23b, Gatm, Lyz2, Nptxr, LOC120102456, Cyb5a, Pecr, Dusp3, Rfk, Fmo3, Glod5, Ciapin1, Ca2, Atp5f1a, Selenop, Phpt1, Agpat1, P4hb, Tpcn1, Clta, Defb1, Mgat3, Prelid1, Umod,
Inhbe, Adora3, Slc27a2, Esd, Ndufs2, Sox18, Pcbp1, C1qbp, Sorbs1, Mif, Canx, Tacr1, Slc3a1, Acsl4, Auh, Herpud1, Lgals8, Pts, Ppp2ca, Slco1a8, Igsf11, Lamp2, Arid2, Cdh1, Eif4g2,
Pdcd7, Mrps35, Ndufa3, Akr7a3, Sypl1, Chpt1, Atad1, LOC103690178, UGT1A6, Mxd4, Cela1, Snx3, Hnrnpk, Anp32a, Cryz, Akr1a1, Psat1, Myh9, Gabarap, Sumo3, Atp5mc1, Folr1, Pabir1, Aldh6a1, Tspan3,
Pyroxd2, Smad5, Pon2, Fbxw11, Etnk1, Hipk1, Ppfibp1, Top1, Slc38a2, Nnt, Rnasek, Rbpms2, Banf1, Fam120a, Hmgb1, Slc22a2, Rab29, Nedd4, Plekhb2, Psma1, Kcna2, Txnip, Cltc, Atp6v1a, Egln1,
Adss2, Thada, Slc25a30, Pacc1, Dlat, Fbp1, Sert1, Cycs, Acss2, Clpx, Perp, Itgb1, Sult1c2a

Gene set: Sulfanilamide-636 mg/kg in Corn Oil-Rat-Kidney-5d
